Gene set: Irinotecan (hydrochloride)_SW 1088
Species: Homo sapiens
Database: Harmonizome dataset Tahoe Therapeutics Tahoe 100M Perturbation Atlas
Description: Irinotecan (hydrochloride) perturbation in SW 1088 cell line (Tahoe Therapeutics)
Set type: drug perturbation
Association: gene-drug perturbation associations by differential expression of gene following drug perturbation
Measurement: gene expression by RNA-seq

Increased expression (100):
COL6A3, LOC112694756, MYH9, HLA-B, FAM13A, HOOK2, ARRDC3, ANKRD11, PGK1, PDE4D, PRELID2, NDRG1, HLA-A, OGA, AVL9, KMT2E, TENT5A, EIF1, TOP2A, ITGA5, ERRFI1, PLEC, SLC2A1, XPO1, ZNF292,
RBM25, ELL2, ANLN, NPM1, ANXA2, GOLGA4, ZNF395, YEATS2, TRA2A, POLR2A, FTL, GSE1, HLA-C, TMSB4X, TTC3, RPL34, CALR, ARL6IP1, ITGA3, LGALS3, SHB, MORF4L1, NAV2, TMED9, SQSTM1,
KCNMA1, GNAI3, RABGEF1, DLG1, SND1, N4BP2L2, HDLBP, SERINC1, PABPC1, SLC6A6, RPLP2, MARCHF6, AOPEP, HUWE1, KDM3A, H3-3B, MYOF, NALF1, LOXL2, ZMIZ1, DDIT4, ADM, YTHDC1, FLNA, EIF4H,
HSP90B1, CTSA, RPL37, MBNL2, MACF1, SFTPA2, RPS3, TPM3, PPIA, WSB1, TPI1, POLR2B, RNF145, TAF15, GNPDA1, RALY, ANKRD36, CRLS1, NOP58, RPS8, SNRNP200, GPRC5A, TMF1, PDIA4, CALU

Decreased expression (100):
MT2A, IGFBP3, CXCL8, LOX, SERPINE1, FN1, GAPDH, PHLDA1, CDH13, VCL, TMSB10, IL6, ZC3HAV1, VIM, SERPINE2, MAP1B, POTEF, ERC2, RTN4, F3, FNDC3B, PDIA3, ROBO1, RAI14, AKT3,
NR3C1, MAP4K4, GRB10, IL6ST, TNS3, AKAP12, TIMP3, MARCKS, AGAP1, PDLIM5, TANC2, SDC4, COL6A1, SPAG9, ASCC3, GLIS3, GLS2, ZSWIM6, FTH1, CRIM1, BMPR2, NAV1, VEGFC, RASAL2, ACTG1,
COL1A2, CARD16, IFIT2, ARPC2, HNRNPC, FBXW7, CD44, ENO1, HMGA2, PTGS2, ADAM9, ZFAND3, SOD2, CDK6, NABP1, MCL1, PNRC1, REV3L, FAM3C, SPDYA, TFPI, ARF4, INHBA, KLF7, QKI,
LDHA, ITGAV, FBXO11, AUTS2, IL7R, ZEB1, NFAT5, WAC, ALCAM, BRIP1, PI3, EGFR, MAP4K5, EXOC4, SLC4A7, PRSS23, DTNA, TMEM158, LMAN1, IMMP2L, FNDC3A, JUN, ERLEC1, B4GALT5, TPM1
